# CRCGN016_MCF10A.TP53.M_24H:A16

Organism: Homo sapiens
Source: Harmonizome dataset Carcinogenome Chemical Perturbation Carcinogenicity Signatures
Set type: small molecule perturbation
Association: gene-small molecule perturbation associations by differential expression of gene following small molecule perturbation
Measurement: gene expression by L1000 assay

cb7950998 perturbation at 24 h in MCF10A.TP53.M (Carcinogenome)

Increased expression (1000):
RELB, TP53BP2, HMOX1, TICAM1, P4HA2, DNAJB2, HSPA1A, GLRX, TXNRD1, CCDC92, TIMP2, SERPINB7, CHIC2, RAP1GAP, WIF1, PTGS2, GADD45B, IGFBP3, OXSR1, PMAIP1, CADM1, CIRSR, ISG20, PHKG2, COMP,
KCNK1, MAFG, IL36G, STXBP1, AP1G1, STX5, SQSTM1, GNAI1, USP6NL, NCK2, PI3, RLF, TRAF6, CDPF1, IL36RN, ATF3, MMP10, BNIP3L, ERO1A, PPARD, OSER1, LRP10, SOX4, KDM3A, BTG1,
YIPF1, PANX1, NPC1, DUSP8, LIN37, ALOXE3, STK10, PFKFB3, DNMT3A, RRAGC, KCMF1, MMP9, MAPK7, TRIB1, RNF103, GCC1, FEM1C, GFOD1, BNIP3, RMC1, HBP1, PTPN21, RIOK3, SMPD3, TNIP1,
ARHGEF2, ABL2, KRT34, KLF7, CANT1, ALAS1, NOP53, MUC13, PKP1, CDSN, CD55, YOD1, PPP1R15A, SLC2A1, MAP1LC3B, KIF5C, OPTN, ID2, CRCT1, ZFP36, ZNF426, IST1, ALOX12B, IRF7, GPATCH2L,
LCE2B, ACKR3, USB1, CDK5R1, POLI, PGPEP1, ETS1, MTHFD2, OTUB2, CEMIP2, ZC3H12A, NDEL1, PHF21A, ST3GAL1, BCL10, PTK2B, PLEKHS1, CHAC1, FOS, GMEB2, DNAI4, WDTC1, LOC124906748, ULBP1, TREX2,
ZNF668, TIMM22, MMP3, BMP2, INHBA, C6orf89, MMP1, GDI1, RFX3, AOC2, CNMD, WASHC5, ZNF821, EHD1, KLF3, P4HA1, SERPINB8, DNAJB9, CXCL3, IL33R, MICAL3, PSEN1, LRRC49, CSRNP2, GABPB1,
MSRA, PPP2R5B, GPR50, CCNA1, RIMS3, TES, SPATA2L, MICAL1, LSR, MSX2, CCL20, HIVEP1, RNMT, COL5A3, BSDC1, CTC1, WBP4, EGR1, CSGALNACT2, CCDC186, PGLYRP4, MXI1, DUSP11, MAP4K4, TRIM49D2,
SYF2, EGLN3, UBA52, ITM2C, LOC128125814, ADAMTS6, STX4, NDRG1, RTF2, GOLT1B, ITPRID2, PLAUR, APBA3, KLK10, HOXC5, INPP4B, ATP1B1, PDCD1LG2, CACFD1, CHMP1B, CNNM2, MACO1, CEBPG, STIMATE, FBN2,
SIRT1, IL23A, MARF1, SNIP1, WFS1, CARS1, CAB39, H2BC3, CREB5, CD83, WIPI1, TMEM40, RNF39, COPZ2, H2BC17, IL22RA1, CYB5R2, FOXO3, JADE3, SWAP70, AFF4, NUPR1, CNGA3, P2RX3, OCLN,
NCF2, LRCH1, LYRM1, IRGQ, KIF3B, GPBP1L1, CCDC68, BIRC3, CYTH1, CETN1, ZNF682, HYAL4, CAPN9, RAP1GAP2, SLC1A4, ARC, BMP6, ZNF14, TNFAIP3, HYI, ZXDA, LORICRIN, ARMCX5-GPRASP2, HDAC5, AMBN,
EMSY, ZNF250, PRDM9, LITAF, TRIM36, SAMD9, GDPD2, CLDN14, AIPL1, TESK1, SLC30A1, CXCL8, TM4SF20, SCN11A, ARMCX3, EIF3L, ZNF136, GSDMB, CCL15, KLHL36, IFT54, ANKRD37, TNFRSF11A, ITGA2, DOK5,
SDC3, PDLIM1, INHBB, ZC4H2, SHC2, GTPBP2, ADAM2, MYO1D, RIPPLY3, KDM6B, FST, ARMCX1, GPR176, COQ10B, AANAT, RGS9BP, ZRSR2, PSORS1C2, TUBB2B, KLC3, SERPINB2, ZXDB, ZFYVE26, FGF5, SNW1,
TNFAIP1, KRT33B, CHRNA3, PRSS53, RBBP6, B3GNT3, IGF2R, SYNGAP1, PLEKHO2, TCP11, TMEM212, RUSC2, SAGE1, TUFT1, GDAP2, TGFA, IFNAR1, EFCAB6, KERA, N4BP1, SEMA3E, HSPA1B, KLF6, TCF7L1, KCND1,
XYLT1, ISL1, LY6G6C, BLZF1, RALA, GNRH1, FGF4, FHL2, DOT1L, GALNS, KDM6A, SERINC1, HBA1, NHERF4, CLN8, ARHGEF18, AMELX, SPIN2A, SRY, VPS37C, KRT37, DOCK5, MAFF, ARID5A, TGFB1I1,
GDPD3, IFNA2, CYP27B1, TNFSF18, PTPRR, MMP25, OR10H3, ATXN3, MUC3B, SLC7A11, GUCY2C, LGI2, CEBPE, BACH2, NDRG4, KLF4, MYL6, CCDC71, CHRNA10, SLC35A3, SPRR2B, DIRAS2, ABCA12, ZNF548, KLHL21,
HSPA2, DNAI7, KRT2, IGF2BP2, LEP, CLIP3, IRF9, LIMS2, EIF4A2, SNN, BANP, NPHP1, DNAH2, DNAH6, CYSLTR1, PPP1R14D, KLK14, USH2A, CDIP1, ZNF281, SRP14, IRF1, HCAR3, RAB9A, DIP2C,
KIF13B, FRMPD1, DDX27, TRIM49B, TRIM45, ZNF212, ZNF157, ARID3A, CCDC30, ABCD2, CASP7, RBM22, FSHR, ATOSB, SART1, DLGAP4, AJAP1, TEP1, FETUB, RELA, RAB8B, LRRK1, DAPP1, ESS2, TAS2R7,
TMC5, ZFY, TNFSF15, ERV3-1-ZNF117, RPS6KA6, HSPA6, KRT12, EIF2AK3, DBH, PGR, TAGLN3, SLC28A3, MYO5A, ARPC2, CD2BP2, KRT83, WHR1, TAAR2, ELL, SLC9A5, TCIRG1, MTMR10, ZNF8, LEFTY1, PFKFB4,
MAPRE2, SLC7A2, PCK2, PAOX, IGF1R, FSTL1, SAP30BP, LHCGR, CFAP43, IRF6, IER5, DERL1, CCDC93, TRIM8, MAGEB3, HOXC11, CALCOCO1, CREB3L1, BAMBI, EPPK1, ARID4B, PPEF2, NACAD, WNT16, NMBR,
CRLF2, GPA33, SLC8B1, RUBCN, ZBTB10, MON1B, BRSK2, MC5R, IFNA5, ZNF345, PFKFB2, CABP5, HNF4G, KRT36, H2AC6, TNFRSF10D, NHLH1, KCNG2, OVOL1, WRNIP1, EDN1, FAT1, GRPR, NSUN7, IFT70A,
SARS1, ISG15, TCP11L1, ABCC1, TNN, NFKBIB, FAM222B, PRAMEF10, F11R, PRDM10, IL37, PCDHGB5, AMOTL2, ZNF764, AGPAT4, CFAP68, VCPIP1, LARP6, LAMB3, CA5B, RHD, TRPA1, MAGEL2, RAB30, RTN4,
H3-4, SMURF1, ENPP1, HDAC9, PRSS22, IFNA7, RDH8, SPATA17, LGMN, OSBPL1A, GTPBP10, TSHZ2, IL12B, SHBG, ADM, SPTLC2, OR1E2, ZBTB39, UBXN1, CYP7A1, IL4R, TMEM45A, SDC4, SP4, SIK2,
TMEM156, MFAP3L, LOC107985101, AARS1, TNF, IL1B, H1-0, GAREM1, SLC12A2, ZNF254, BARX1, LOC100652777, WNT7A, GAN, EGLN1, F7, SPSB1, PPP1R9A, CCDC121, WNT5B, INHBC, CYP26A1, H2BC14, OR12D3, G6PC2,
DLX6, KPLCE, ARL14, CCNL1, CHRM2, ENO2, OR2S2, YIPF4, GYPB, LCOR, SEMA3D, SMIM5, ATP4B, DGKE, TGIF1, TAS2R16, CXCR5, GPR137B, ZNF804A, OR2B2, CAP1, GHRH, HAND1, SORCS3, STRN,
ROCK1, ARK2N, PRDM1, TMPRSS5, CRYBA4, CHRNB4, TBC1D17, TMEM131, PWWP3A, RPE65, RAPGEF4, PPP1R16B, MAGIX, CEACAM7, DHX38, PYHIN1, ZNF235, ANKRD44, PRH1-TAS2R14, ZNF385D, GLI2, DIO3, CRIPTO3, CES3, TCHH,
KDM4A, PRR14, CCNG2, KANSL1L, PSG11, TFF3, TUBB2A, TSBP1, ZNF613, FGF22, GNRHR, SEC14L5, HECW1, LCMT1, ZNF550, POF1B, ZNF549, RNF122, SENP7, MYH9, NUCB2, CDH12, ZNF81, PDXDC1, KRT16,
OR1E1, GNAT2, GULP1, GDPD5, EGFL6, ABHD4, N4BP3, OLAH, WBP1L, GCM2, NDE1, ZFPM1, IFNA8, KCNK12, MLNR, RYBP, INSIG2, FUT4, BTNL2, ZNF155, EXOC6B, PLAU, LOC127933115, TIGD6, KDM5A,
TSC1, LGALS4, ZNF222, DAND5, DLX5, BEND5, ANKRD34C, PLEKHM2, EFR3B, DNASE1L2, CTXND1, UNC13A, BTNL3, MATN1, BTG4, KRTAP2-3, F2RL2, RBM48, EPHX3, MTMR12, BTRC, ZBTB3, SLC35F5, DUSP5, VEGFA,
FAM163A, POLD3, SSX1, SBSPON, BAG6, MAP3K8, OR2H1, SIRT6, ASCL3, KRT1, MYF5, SLC6A9, ZNF500, SLC25A30, IL6R, PDE12, IP6K2, MARCHF2, APBB3, ZMAT4, SEMA5A, NFKBIA, ATP9A, MBD5, NFKB2,
POLD4, SGCD, TMEM127, IFNA10, DRC3, GPR19, JUN, ADAM21, VPS50, RHOQ, GABARAPL2, PCDHA6, CPEB3, TLN2, CLDN17, OXT, DDAH2, ZNF225, MYL4, GYPE, SLC39A2, LTB, KIF5A, ZBTB17, HBEGF,
GID4, RAB11FIP1, MTCH1, RAPGEF6, OFD1, SLC36A1, ARVCF, KDM4C, GAGE1, EAPP, TEX14, ELMO1, CATSPERB, ZNF473, TEX28, IFNA21, IL3RA, NLGN4Y, PLAAT2, PTEN, H2BC11, COL8A2, H1-5, CDHR5, TTC22,
FNDC11, CLCN4, TMEM59, KALRN, OR2W1, ZFPM2, TGFB2, FGF1, DYRK3, ZNF674, ANKZF1, CDKL5, CNTN1, NR2C2, HBB, FRYL, NUAK2, TLX1, ZNF267, PTCRA, COL9A2, USP36, RAD21L1, IL26, ANKRD11,
ADGB, CRX, CAB39L, FOXJ3, CHRNB3, SARM1, SV2C, IMPG1, UBXN7, GJB4, RFTN1, FOXD3, FCGBP, HLX, DNAH7, HYOU1, ZNF701, TFE3, ZNF536, FRMD1, ILRUN, PCDHB1, GRAMD2B, TAF4B, CPLX3,
MOGAT3, THAP9, CDC34, FOXH1, ADAMTS5, CNTN6, STMN2, SCGN, PIGA, WDR44, LHX3, RNF19B, CPLANE2, TPH1, TAS2R10, LRRN2, PPP4R4, BCL2L11, KLF13, RUBCNL, PDZD7, SLC20A2, ZNF780B, ITFG1, FLG,
GPRC5D, PLA2G2F, UBQLN2, RRH, ABTB2, CA6, WWC2, TRPM1, MROH9, LOC128966586, RAB27B, UBQLN3, POU4F2, ZNF197, ATP10B, PACS2, IFNA16, GSTM2, INSR, MAPRE1, ALKBH1, OR2B6, ZKSCAN3, NABP1, SELENBP1,
ONECUT1, USP7, KIAA1614, LOC100996750, CHRM4, PAX8, DCP1A, CCL3L3, KRT9, LARGE1, COL11A1, ERCC1, CNKSR3, STBD1, NPBWR2, CLK3, PCDHGA1, ZIC4, GABRG3, VHL, PROP1, B3GALT4, TMEM8B, ZNF365, NRG1,
STAG3, LIPF, PIWIL1, NECTIN2, TMUB2, DCUN1D2, RUNDC3A, ART4, APOL5, ADORA2A, FBXW10B, SOCS6, RGS20, ZNF675, HCCS, TTC17, IL19, IL22, TNIP2, GRIN2A, NOD2, KIF26B, SLC18A1, EMC3, MTNR1A,
GLRA3, KRTAP1-3, MISP, SH3GLB1, FERMT2, MEP1A, AGO4, PLCXD1, STAU1, SMIM40, GAD1, C5AR2, TMCC2, SHOX2, TAS2R13, IKZF5, CAMTA1, ACSM1, NTAN1, AGR2, CFAP74, SPACA1, ZNF34, LOC124903372, PHOX2B,
REM1, TMEM158, LGR5, ACRV1, TOB2, LRRC32, GFM1, ASMT, THPO, TTLL7, ERO1B, P2RY4, SYN2, ZNF80, ZNF257, PSEN2, VPS11, QSER1, DIPK2B, PGCKA1, KNL1, ERMAP, MATN3, IL17RA, TLL2,
ZNF3, RAB6B, GTF2B, ATG2A, GAB2, B3GALT1, CCR9, TAAR5, KCNE2, NR5A1, RAB17, ACOXL, SPO11, TRIP12, DNAH3, EPS8L3, ADAP2, DCHS1, MAGI2, GCNT3, GABARAPL1, CD22, CCKBR, OR7A10, SERTAD2

Decreased expression (1000):
PCNA, CDC20, PLK1, CCNB2, MYC, C1QBP, HDAC2, PSMG1, KIF20A, TM9SF3, MRPL19, MSMO1, TARBP1, ADI1, CCNA2, MRPL3, RUVBL1, MCM3, HSD17B11, TSEN2, ELOVL6, UQCR10, PPA2, POLE2, TIMM9,
CDK4, ETFB, NT5DC2, SESN1, CDC25B, PRCP, IARS2, ISOC1, CCNB1, OXA1L, DNM1L, ABCE1, HACD3, NIPSNAP1, CDCA3, TSPAN6, UBE2C, STMN1, MRPL12, BIRC5, HADH, CENPA, ACOD1, PSRC1, WDR12,
DLGAP5, GTF2A2, FPGS, TOP2A, SDHB, HEATR3, CDK1, IPO4, ITGAE, ANXA7, CISD1, MAD2L1, NUP133, FAM216A, ADH5, PSME1, LBR, COQ2, FASTKD3, TRAP1, CD320, INTS14, B4GAT1, PUS1, SLC25A46,
S100A4, CRYZ, TCTN3, G6PC3, TACC3, UBA3, FIS1, PAXIP1, PRPF4, CPNE3, PARP1, HSD17B10, MRPS2, COQ3, GFUS, PYGL, NUP37, MRTO4, KIF14, UBE3C, GPD1L, GALNT11, HSPB1, PMPCA, STUB1,
NIPSNAP2, GCSH, DECR1, CSTF3, MRPS7, WDR77, COA3, NHP2, CBX3, SCARB1, COASY, TUBGCP4, ACP6, PMS1, DHX29, C1GALT1C1, SKIC8, SYNE2, NOP16, MRPS27, RIDA, COG2, NNT, RSU1, DPH2,
GLOD4, NAT10, SPDL1, GALE, TKT, SRPRB, TRIP13, PLS1, WDR3, TROAP, AIMP2, MYCBP, FXN, ANAPC1, PBK, SNUPN, PRMT3, ALG3, NDUFB6, MPZL1, RLIG1, SRMS, MNAT1, LDHB, HEATR1,
MGST2, SLC5A6, CHMP4B, ENOPH1, TRIM28, SLC27A5, PDSS1, MAPKAPK3, SIGMAR1, ECHDC1, AP2M1, MRPS35, WDR43, NOC3L, ALG6, BZW2, RPA3, SRSF2, RWDD1, LDHD, SSBP1, ISOC2, UBR7, SPPL2A, DCXR,
POLR3K, ITGB3BP, SUV39H1, SYPL1, EFEMP1, CDKN3, SMARCD2, UBE2S, ASPM, CKAP2, POLE3, MRPL58, PAM16, PEX3, TRMT61B, NCAPH, HMMR, PCBD1, SUCLG2, DCK, CST3, KIF23, NME1, YARS2, ZNF83,
NDUFB2, DUS1L, NME4, POLR2F, DEPDC1, TMEM165, PREB, POLR2L, TUBG1, PFAS, NDUFA7, SCYL3, RUVBL2, GET3, TIPIN, MRPS16, TTC19, OXLD1, UCHL5, INSIG1, MRPL17, PRMT5, C2CD5, CENPS-CORT, TRMT11,
TMED3, TSPYL1, SLC37A4, CCNB1IP1, TMPO, ALDH9A1, GTF2H5, COMMD8, NUP205, FKBP3, TMX1, NDUFA8, G3BP1, MECR, MEMO1, MPHOSPH10, MCCC2, NLRP2B, SNRPF, ELP4, CYCS, BCS1L, HYAL2, UBE2G2, ERAL1,
CBR1, NUP42, APEH, MAT2A, LSM2, METTL8, PSMA4, MAP3K5, TMEM168, GNL3, HOXA5, MOGS, PSME3, ANP32A, CSE1L, PDHB, PAFAH1B3, MAK16, EXOSC5, ZNHIT3, SRSF7, GADD45GIP1, ANAPC5, CCT7, PSMB8,
RRP9, MKKS, HMGB3, PRMT1, SNRPB, CH25H, INPP1, PCCB, APPL1, EBNA1BP2, RPP40, DNAJC24, CTPS1, NUP43, TCERG1, NUDT6, NARS2, SREBF1, DENR, SKP1, NOP56, PNPO, RNF167, MRPL39, ENTR1,
TEFM, RCAN2, TRIP6, DBF4, BLCAP, TECR, RACGAP1, OXCT1, SLC25A10, POP5, MPHOSPH9, PIMREG, GPS1, REEP5, NEDD8, LARS2, NOL11, NCAPG2, NOL8, ADSL, NPR2, TXNDC9, NIP7, TAF15, THTPA,
SLC29A2, GEMIN2, SRSF3, ANP32E, NAA15, ASF1A, SPC25, DHRS11, TASOR, CYREN, LAPTM4B, ECH1, GCDH, SLC25A11, RBKS, STXBP2, GEMIN6, GPN3, GMPR2, RXYLT1, PUS7, ALDH18A1, MYO5C, USP1, PTCD3,
ZWILCH, EEF1E1, RIOX2, THEM6, UBP1, GATD3, NXT1, CDCA8, STOML2, TTC27, ARL6IP5, PGM1, ABHD10, ADO, TFB2M, HSD17B12, TFB1M, RPL39L, TMEM177, CASC3, NDUFAF4, NPM3, MRPL16, KIAA0586, RMI1,
MCM6, PUF60, NIT2, KAT2A, AP5M1, ELAC2, EIF3B, NDUFAF3, UTP20, SUPT16H, ZNF451, VRK1, RABEPK, AMDHD2, NOLC1, CENPB, SF3B3, MRPS34, BRIX1, PARPBP, GEMIN4, CDC23, ASF1B, GPSM2, ACY1,
CCNF, DTYMK, AURKA, FASTKD1, IFRD2, ICAM3, KYAT1, PYCR3, MPV17, POLD1, SELENOF, PRKAG1, CHEK2, PPM1G, EIF4E, PCMT1, GPX3, OGFOD1, SMARCD3, PDF, IDH3A, TIMM23, PDCD5, APRT, LRIG1,
EIF3I, RSAD1, UROS, PWP2, SUOX, TOMM6, PIK3R1, SLC25A12, GART, SMYD3, NEK2, TM9SF1, ASCC3, SNX17, LAGE3, TSC22D3, CUTC, SLC17A9, TOMM22, MTERF3, NAE1, ASAH1, NEIL3, AURKB, UXT,
TCTA, RNPEP, PISD, AAAS, PIP4K2B, TDP1, MTHFD1, TP53, ATP5F1D, KIF11, PTPRA, MRPL33, OXSM, TRIM27, NUSAP1, SPAG5, SMYD2, TSEN34, PITX1, CLN6, DNAAF2, HSPBP1, NSMAF, CABIN1, APOO,
HAUS7, RHOT1, SLIRP, MRPS30, UQCC1, ATP5MC1, TPX2, GAR1, DPY19L4, MCAT, PRPF31, MEN1, DNAAF5, ENDOG, RPIA, RITA1, ABITRAM, COA4, IARS1, CEBPZ, DPYD, MRPS33, BTN3A2, FLOT2, TMCO1,
ACTR3B, P3H4, SARS2, IMPDH2, DARS2, AIFM1, FASN, GNB1L, NDUFC1, TOP2B, OSGEPL1, ABCF3, COPS4, DIMT1, UBE2M, UBE2K, CDC25C, SLC25A2, PA2G4, POLR2M, HDHD3, LSM6, MRPL9, SPCS1, MTRR,
MAPK13, TRIAP1, APEX1, CPVL, LRBA, MCRS1, SMC4, FASTK, SERPINA2, LYPLA1, EMC8, PARP2, CEP55, TOMM40, PEX11B, RNPS1, RBM23, TM7SF3, SDHC, METTL17, COPS5, FBXL5, LGALS3BP, POLR2I, EML4,
MTDH, EMC9, CDK2AP1, RRS1, HNRNPR, NCAPD3, CAAP1, STX10, KPNA2, NECAB3, ERI3, YWHAE, PTTG1, PAK1IP1, LSM4, GIN1, ABCB8, TRMT5, TMEM147, HMGN4, TSPAN3, SNRNP25, TRIM22, PEBP1, COMT,
GTF2H4, ATP5MC3, UNC119B, MIS18A, SHMT1, NDUFS3, SCAP, BTBD1, FKBP5, MRPL30, BLVRA, FBXW2, PCYOX1L, GCLC, ATRAID, TBP, PPP2R1A, CCDC47, DKC1, NDUFA3, DDX50, GYS1, SRP9, AUNIP, CNPY2,
ALDH3A1, TRAPPC4, GET1, USP14, PDCD6, PRPF8, ALG8, POLR2K, DCPS, UNG, NSMCE4A, PLA2G2A, GSTK1, SLC52A2, THOC7, SSNA1, ABCF2, MKRN2, BORA, RPP30, ERCC6L, GINS2, HNRNPA2B1, LCMT2, SEMA4D,
BLMH, PSMA3, OIP5, SNRPE, TMEM126B, TMEM33, SNX5, HADHB, MLST8, GINS1, EZH2, TGFBR2, CAPN15, PIGF, QDPR, WDR73, LY6E, ATRIP, RPP25, ARFIP2, SPG21, NUTF2, PCYT2, INTS13, ABT1,
FOXC1, SLC25A32, NOC4L, NDUFAF1, TMEM43, SCGB1D1, PRKDC, STARD7, ZBTB24, HNRNPF, ELAVL1, DNAJC15, TMEM214, SLC30A9, ERMP1, POLA2, DLAT, ZBTB35, MAT2B, UBA2, SRPX, CDCA4, SERBP1, SDR39U1, COMMD10,
ITPA, NAA10, MTREX, TTK, KIF4A, GOLPH3, EIF4G1, MRS2, GRID1, RAN, HSDL2, RYK, UCKL1, KANSL2, TIMM13, SH3YL1, GNG10, STOM, CIAO1, TIMM10, RWDD2B, ECHS1, HNRNPDL, B4GALT3, POLR2H,
TMEM243, RTCB, AIMP1, ANXA2, ICE2, MRPL23, SRRD, PTDSS2, NELFB, CIAPIN1, CHRNA5, COQ9, YKT6, SLC35F2, THAP11, KIF18A, GTSE1, MRPL46, XPO1, RRAGA, POLR1A, DMAC2L, MPZL2, CAND1, PUM3,
ADPGK, TUBGCP5, PRRC2A, HEMK2, SNRPD2, RBM47, COG7, CKAP5, SDHAF3, LARP4, PCLAF, GRB14, SLC22A5, ACYP1, TUFM, LSM5, BYSL, LYRM2, PPP1CB, DHFR, SEC61A1, AKAP10, INTS12, DPM3, PUM2,
DCTD, AKR1B1, GCFC2, PPARG, TMEM109, UQCRC1, INTS15, TUSC3, CLPP, PITRM1, TMEM267, GALNT14, MDH1, TIMM8A, SELL, ANAPC10, EIF2B3, ABCC4, GLB1, ACTR6, IVD, COQ4, EIPR1, ZMYM3, U2SURP,
CIRBP, DCAF7, AK6, HJURP, MRPS15, PPP1CA, KIF20B, ERAP2, ATP5PF, FKTN, PARL, SDHAF1, PIK3R4, EPHB4, MPC1, CCNG1, QTRT1, PHB1, NUCKS1, SUMF2, CCT5, ARMC1, BRD3, TCEAL4, TMBIM4,
NEK4, NPLOC4, CLUH, AGL, GZMK, TRA2B, PIGH, DNPH1, SMAD5, ALG5, CCT6A, FARSA, ZNF783, GLT8D1, YME1L1, BANF1, CMC2, CEP43, HSPA14, DPM2, FBXO9, CNNM3, RFC3, DEAF1, PES1,
MRPL4, NDUFAB1, HOXA10, ORC6, LAMB1, LYSET, MED27, TWNK, HACD2, TSPAN4, JADE2, BST2, NUDT9, CYB561D2, ICMT, RNF130, ABCD3, HGH1, SMARCB1, AP1B1, HAUS4, NDC1, HARS1, TMEM106B, MRFAP1L1,
MRPS14, PSMD3, KDELR2, TMEM208, CLNS1A, NLE1, SYNCRIP, TIPRL, TNNI2, MAZ, TCFL5, NAP1L4, FBXO5, UMPS, RBM14-RBM4, CFAP298, PPRC1, CHPT1, FAT2, SMYD5, PGRMC1, NYNRIN, AKR7A2, CDC42SE1, APOBEC3C,
ERLIN1, IMP4, BCLAF1, CKLF-CMTM1, MBTPS1, MTX2, BBS4, IGFBP7, BOP1, XPC, XYLT2, RCC1, GOT2, PRUNE1, CRLF3, SCAMP4, DHRS4, PSIP1, SPTLC1, MCMBP, FAM169A, MDN1, GTPBP6, PSME2, TSNAX,
VPS45, RFC5, FXYD2, POLR3E, METRN, ACSL1, ACSL3, INTS8, ZDHHC24, GGCT, EPN2, ABHD14A, CSTF2, CDC123, TIA1, TBC1D10C, MRPL35, NOL9, SIGIRR, HOMER1, SLC2A4RG, TRAPPC12, UBE2V2, MRPL42, POLG2,
ANKRD17, M6PR, LOC124908558, SNRPA, PSMB5, EPHB2, BID, BOLA1, TFAM, EXOSC4, SLC2A8, LIAS, TSTD1, CD2, MTCH2, MAPK9, CKS2, FBXO17, ARMC6, TSKU, MLEC, MED24, PNO1, EEF2KMT, PRKAR1B,
CLPX, DEXI, NCBP2, AKT1, HLTF, DCAF6, CCNC, OGDH, CAPNS1, DHX30, ODAM, EVL, NFYB, ODF2, MAP3K6, ADGRE2, IPO9, HNRNPD, CAPRIN1, KDELR1, SPTSSA, CD58, MCM9, FOXM1, TMEM39B,
SEPSECS, AKAP11, ZNF106, NPY, ARL5A, ZNF443, COX11, NDUFS8, HMOX2, LAMA2, SHQ1, SRSF9, TSPO, POGK, EXOSC9, LOC124905557, ADISSP, THAP12, CENPM, IPO7, FARS2, CRYL1, ASCC2, ACO1, NISCH
